Lysine 27 Acetylation Dss-Induced GSE117062 1
Mus musculus, Enrichr library RNAseq Automatic GEO Signatures Mouse

Study: GSE117062
Set type: genes differentially expressed between conditions of a GEO RNA-seq study

Up-regulated or higher (250):
Crispld2, Cstdc4, Plek, Lcp2, Cxcl10, Fcgr2b, Gml, Sell, Flot1, Wfdc21, Stx11, H2-Q7, Irgm2, Adam3, Smoc1, Cd300lf, Ccl2, Psmb9, Fxyd5, Mcemp1, Bmper, Gbp7, Igfbp5, Ggt5, Chi3l1,
Rbm3, Gm12250, Ctla2a, Tgtp1, Lox, Eif4e3, Gpsm3, Rrm2, Lrrc8b, Ccr1, Gm10177, Pi15, Ctla4, Hdc, Srgn, Snx20, Ido1, Il1r1, Tarm1, A730049H05Rik, Gbp5, Irgm1, Apol6, Il33, Mrgpra2b,
Mgp, Lgi2, Plet1, Bpgm, Tgtp2, Fpr2, Pilrb2, Rps12l1, Apod, Stfa2l1, Ifi47, Rbp1, S100a9, Alox5ap, Tspan4, Stfa2, Tc2n, Iigp1c, Acod1, Creb3l3, Tlr2, Gpx3, Osm, Gbp6, Reg1,
Clec7a, Ly6i, Il6, Csf2rb2, Csf3r, Psmb8, Emb, Asprv1, Soat2, Ifng, Slc39a14, Fcgr4, Eif2s3y, H2-Q6, Spp1, Ggt1, Ddah1, Fbxl5, C3, Sirpb1c, Reg3b, Csf2rb, Cebpb, Tnfaip2, Ccdc88b,
Cdc7, Pirb, Gxylt1, Nod2, Il1b, Prex1, Mt1, Ms4a6d, Sidt1, Chl1, Abca1, Iigp1, S100a8, Mt2, Cxcl9, Timp1, Gdpd2, Smpdl3b, Marcksl1, Pcdhb9, Ctsk, Marco, Vcam1, Usp18, Gm7206,
Snx10, Tnfsf14, Naip5, Miga1, Myef2, Stat1, Dnah14, Ltf, Clec4d, Nfil3, AB124611, Orm2, Glipr2, Il1r2, Il19, Ms4a6b, Gbp4, Mmp9, Ccl7, Ptgs2, Nlrc5, Stfa1, Tyrobp, Donson, Mmp2,
Angptl4, Alpl, Il18bp, Ttyh1, Ubd, Ifitm1, Lgmn, F10, Cwh43, Sirpb1b, Ifitm6, Saa3, Spon1, Kcne4, Fpr1, Igsf6, Prl2a1, Pappa2, BC100530, Sptssb, Vmn1r65, Rgs4, Ceacam12, Dmbt1, Adamts1,
Msr1, Gsap, Olfm4, Lilrb4a, Fcer1g, Cyp4f18, Serpina3n, Samsn1, Trem1, Tfrc, Tnf, Trem3, Lilrb4b, Pilra, IL1F9, Tnfrsf9, Cd302, Clec4e, Nlrp3, Ptx3, Klra2, Ncf1, Chd9, Itgad, Fndc3b,
Gbp9, Tlcd3a, Cd53, Wfdc17, Mmp8, Igtp, Tmem263, Per2, Rnd1, Hp, Lcn2, Prss22, Cck, Myot, Sirpd, Cxcr2, Bst1, Cyp7b1, Mmp3, Chil3, Itgam, Gm4841, Spink4, Or2v1, Slfn4,
Gnal, Cpne8, Slc6a2, Tap1, Slc15a3, Stfa3, Cd47, Retnlg, Serpina3i, C4b, Ms4a6c, H2-DMb1, Dgat2, Lpo, Cpz, RP24-560O24.2, Serpina3m, Chrd, Fyb1, Pygl, Myl7, Steap4, Arg1, Csf3, Cd33

Down-regulated or lower (250):
2010003K11Rik, 2310079G19Rik, 7530428D23Rik, A930011G23Rik, Aadac, Abat, Abtb2, Ackr4, Adh7, Adipoq, Agpat4, Agt, Ahnak2, Aip, Akr1b1, Alb, Aldh2, Ang4, Ankrd29, Ano1, Anxa13, Aqp8, Atp2c2, Avl9, Barx2,
Bcar3, Bcas1, Bex1, Bex4, Bnip5, C1qtnf3, Ca2, Ca3, Ca4, Calb2, Capn9, Capsl, Casq2, Cd207, Cd209a, Cd300e, Cd34, Cdkn1a, Ces1b, Ces2g, Cfd, Chrm2, Cimap1b, Ckmt1, Clca1,
Clca2, Cldn3, Clec3b, Clic5, Clptm1, Cnnm4, Cox7a1, Cpm, Cpxm2, Crip1, Cryab, Cs, Cyp2c69, Cyp2d10, Cyp2d12, Cyp2d34, Cyp4f16, Ddc, Dio1, Dpp4, Ecm1, Eef1d, Endod1, Eno3, Ephx1,
Fam180a, Fbxo32, Fcrl2, Fhl1, Fut9, G6pc2, Gal3st2b, Galr2, Gask1b, Gatm, Gjb3, Gjb5, Glp2r, Gm12918, Gm8221, Gp6, Gsdmc3, Gsdmc4, Gsdmcl2, Gsn, Gstm1, Gstm2, Gstm3, Gstt1, Ngb,
Gypa, H1f2, H2ac6, H2bc6, Hamp2, Hao2, Hepacam, Hhip, Hpgds, Hrh1, Ifi27, Ifngr1, Igfbp6, Ighv11-2, Igsf9, Il17rc, Inava, Inpp5a, Irak2, Itga8, Itih2, Itih5, Itpr1, Klf9, Krt17,
Ltbp4, Maob, Marchf3, Max, Mboat1, Meak7, Methig1, Mgl2, Mical2, Misp, Mlph, Mptx1, Mptx2, Mrps6, mt-Atp8, mt-Co2, mt-Cytb, mt-Nd1, mt-Nd2, mt-Nd3, mt-Nd4, mt-Nd4l, mt-Nd5, mt-Nd6, Mtrnr2l7,
Muc17, Mxd1, Myl12b, Naaa, Neo1, Nlrp10, Nmu, Nr1d1, Nr3c2, Oas1a, Oas1g, Oaz3, Optc, Otub1, Oxct1, Pamr1, Pcp4l1, Pcsk6, Pdlim1, Pitx1, Pla2g3, Plbd1, Plce1, Plekha6, Plekhb2,
Pltp, Ppp1r14a, Prkcd, Ptdss1, Ptn, Ptpn3, Pmp22, Rab27a, Rab3b, Rdh9, Retnla, Retreg1, Retsat, Rhob, Rhoc, Rims1, Rps12, Scin, Scnn1a, Sdc2, Sdhb, Sectm1a, Sh3bgr, Sipa1l3, Slc15a1,
Slc16a12, Slc20a1, Slc26a2, Slc26a3, Slc29a1, Slc34a2, Slc36a1, Slc37a2, Slc39a5, Sln, Smpx, Sord, Spint1, Sprr2a1, Sprr2a2, Sptbn2, Sqstm1, St3gal4, St8sia5, Stk26, Sun2, Sycn, Sytl1, Tinag, Tm6sf2,
Tmem204, Tmem236, Tmprss13, Tmt1a2, Tnfrsf19, Tnip1, Tnni1, Tnnt2, Tnxb, Tppp3, Trak1, Trim16, Trpm6, Tspan1, Tspan7, Ugt1a7c, Upb1, Upk1a, Vps51, Wdtc1, Wfdc1, Wfdc2, Wscd2, Wwp2, Zbtb7b
